AB-00-IL62_0.01uM
Homo sapiens, Harmonizome dataset NIBR DRUG-seq U2OS MoA Box Gene Expression Profiles

Dose=0.01uM, Nky80, Adenylate Cyclase Type V Inhibitors targeting ADCY5 (Novartis, 2772368)

Link: https://pubchem.ncbi.nlm.nih.gov/compound/2772368
Set type: drug perturbation
Association: gene-drug perturbation associations by differential expression of gene following drug perturbation
Measurement: gene expression by RNA-seq

Increased expression (21):
VIM, LSM7, RPL18, CDC20, VAPA, NDUFS4, MYL6, PSMB5, UQCRQ, PGP, FKBP1A, SF3B6, RPS28, RPL18A, THOC6, PKIG, RPS21, EIF3K, RPL28, LGALS1, RPL35

Decreased expression (20):
- SRF (serum response factor)
- PLAT (plasminogen activator, tissue type)
- PPP1R12C (protein phosphatase 1 regulatory subunit 12C)
- HNRNPA0 (heterogeneous nuclear ribonucleoprotein A0)
- NSUN2 (NOP2/Sun RNA methyltransferase 2)
- VCL (vinculin)
- PISD (phosphatidylserine decarboxylase)
- TRAPPC12 (trafficking protein particle complex subunit 12)
- KHNYN (KH and NYN domain containing)
- TRNAU1AP (tRNA selenocysteine 1 associated protein 1)
- HSPA4 (heat shock protein family A (Hsp70) member 4)
- GNAS (GNAS complex locus)
- ZNF106 (zinc finger protein 106)
- MSMO1 (methylsterol monooxygenase 1)
- STARD4 (StAR related lipid transfer domain containing 4)
- RBM5 (RNA binding motif protein 5)
- RHBDD1 (rhomboid domain containing 1)
- ZNF672 (zinc finger protein 672)
- DHRS2 (dehydrogenase/reductase 2)
- ZNF480 (zinc finger protein 480)
